# RARB knockdown 96h HA1E

Organism: Homo sapiens
Source: Enrichr library L1000 Kinase and GPCR Perturbations
Set type: genes differentially expressed after knockdown, knockout, mutation or overexpression of the named gene
Resource: https://clue.io/

Up-regulated or higher (300):
AAMP, ABCD4, ABHD11, ABHD18, ABI2, ACOT7, ADARB2, AFDN, AFF2, AGFG2, AHCYL2, AIMP2, ALDOC, ALKBH4, AMH, AMPD2, ANKHD1, ANKRD1, AP4M1, APOO, ATOX1, ATP13A2, B4GALT2, B9D1, B9D2,
BBLN, BCAS1, BLTP3B, BRCA1, BRIX1, BTK, BTN2A2, C11orf24, C1orf116, C1orf21, C8orf44, CCDC170, CCDC33, CCDC87, CCNG2, CD14, CDC5L, CDKL3, CEP250, CEP63, CGREF1, CHRNA2, CHRNA6, CHRND, CIAPIN1,
CIDEB, CKAP4, CLBA1, CLEC16A, CLEC4E, CLK4, CMTR1, COASY, COQ8A, COX6A1, CPEB3, CREBZF, CRK, CRYBA1, CSNK2A2, CST5, CTIF, DCPH1, DDX1, DDX24, DDX31, DHRS7, DIAPH2, DNAH2, DND1,
DPF1, DPM1, DRC11, DUSP22, DUSP8, DZANK1, E2F6, EBF2, EDRF1, EIF2B5, EIF2S1, EIPR1, EPHA3, ERCC3, ESRRA, EXOG, FAM149B1, FASTKD4, FBXW7, FHL1, FLJ11710, FOXL1, FRK, FUBP1, FUT3,
FUT7, GBF1, GFPT1, GID4, GNAI1, GPATCH4, GPR135, GRHPR, GRIP2, GTF2A1, GTF2B, H1-2, H2AC14, H2AC4, H2BC10, H2BC3, H2BC6, H2BC7, HCAR3, HK1, HLCS, HMGN5, HPGD, HSPA9, HSPB8,
HTATIP2, HTN3, ID2, IDE, IFNA10, IFNB1, IFT20, IHH, IL1R2, IL22, IL2RA, INTS3, KCNC2, KCNK15, KEAP1, KIAA0040, KIF3B, KLF17P1, L3MBTL1, LCOR, LIG3, LINC00474, LMBRD1, LMTK1, LOC100128640,
LOC284244, LPL, LRRC19, LRRC36, MAK, MAMLD1, MANBA, MAP1S, MAP2K3, MAST3, MBP, MCAT, MCM6, MCMBP, MFHAS1, MID1IP1, MKRN3, MKRN7P, MLLT1, MORF4L1, MORF4L2, MRS2, MTF1, MTHFS, MTMR6,
MTNR1B, MYBPC3, MYL11, NAB2, NAV3, NCAN, NCBP3, NDUFB11, NECTIN2, NF1, NFASC, NFKB2, NHLH2, NHP2, NKAIN1, NOL3, NOS1, NPTN, NSD3, OBP2A, OR12D2, OSBPL1A, OSER1, PACRG, PAK6,
PCDHB11, PCGF1, PCNT, PDCD11, PDPK1, PECR, PHLDB1, PIAS1, PIGN, PIM1, POLL, POLR1E, POU5F1B, PPP2R5B, PSMG2, PSORS1C2, PTEN, PTPRN2, PVT1, RAD23A, RAP1B, RASAL2, RNF32, RNF8, ROM1,
RPL31, RPL7A, RPN1, RPS28, RPS6, RRAS, RRP12, RRP7A, S100P, S1PR2, SATB1, SCAND1, SDF2, SEZ6L, SF3A3, SFRP5, SH2B2, SIGLEC5, SLC17A4, SLC36A1, SLC37A4, SLC43A1, SLC5A7, SLC6A2, SLC6A20,
SMIM7, SNTB2, SPOP, SPX, SRF, SSTR2, ST18, STARD8, SYNJ2, TACC1, TBC1D8, TET3, TFEB, TFF2, TFIP11, THAP11, TLL2, TM9SF1, TMEM11, TNNT1, TRADD, TSNAX, TTC31, TTR, TTTY14,
TUBA4B, UBE2D3, UBE2O, UBIAD1, VEGFD, WAS, WASHC3, XAB2, YBX3, ZBTB6, ZDHHC11, ZDHHC17, ZFP2, ZFP37, ZKSCAN3, ZMPSTE24, ZMYND10, ZNF185, ZNF24, ZNF419, ZNF556, ZNF592, ZNF778, ZNHIT2, ZZEF1

Down-regulated or lower (300):
HOXD9, POGK, AKR1A1, ARHGAP28, PPP1R12A, KIR2DL1, PP14571, GLE1, GARNL3, MEAK7, CCAR2, LY9, NTRK1, FGF9, GBX2, ABCC1, GOSR2, SPAST, CD207, TDRKH, LOC220077, MPZL2, BTBD2, MINAR1, EIF5A2,
CEP55, TSR3, SLC35B1, SLC20A2, FOXM1, TRAF2, CD28, SDC1, SUSD5, HOXD12, CD44, ORMDL2, LLPH, TBC1D22B, FGF5, LRRC37A4P, HHAT, DKK2, PKLR, MLL4, CARD10, CCND3, PAFAH2, DGKE, LMF1,
PGGT1B, ECHDC1, DOCK5, SLC18A1, FAM131B, ZNF391, BCL2, PPIEL, GPR39, ATP6V0A2, SLAMF1, NLK, TRAV8-3, ZBED4, RASSF8, AUH, RAPSN, IFNA21, LILRP2, GRIP1, STK3, STMN2, LIF, FEZ1, SLC66A3,
TNNI3K, NDUFS8, OPRM1, KLHL3, TTC23, NPHP1, KRT75, ADGRV1, EN2, FKRP, ATP5PB, DCAKD, DNAJC16, S100A13, CHRM4, KCNJ13, PPEF2, POU4F2, MIP, MIR22HG, AP5S1, RPS23, CHRNB4, ACAP2, HEXA-AS1,
PCYT1A, ATP2B3, SBF1, PSMD8, SSH1, CNTN5, LZTS1, GUCY1A2, RPL7, RITA1, RAD51C, MLLT3, KIAA0408, PPWD1, SAGE1, ZNF480, NUP160, NPR1, GPR107, TNFRSF14, NOX4, PIGZ, NVL, TRMT44, DRAP1,
KIFBP, SLC30A10, EVI5, LAP3, ST20, MAGEC3, ZNF410, ENY2, DOCK9, RCL1, DUS4L, APEX2, MUSK, TUBAL3, KMT2D, PPEF1, TSSK1B, GZMH, RBMXL2, SZT2, CHM, DEFB126, FOXD2, EPB41L3, PLA2R1,
HTR7, SLC5A4, LOC728855, TSPO2, DNASE2, LPAR3, ATXN3L, HMGN2, BAX, CLEC2D, PRDM5, MAP3K20, PCDHA2, RBM15B, SVIL, MSH4, SCNN1G, ZNF814, GNAT1, EPB41L4A-DT, ITGA6, RFPL1, EXT1, DBN1, SMG1,
HOXB8, STRN, HCG4B, ARHGAP1, TMOD2, PHF24, ZNF549, PLCB1, TLX2, ELOA2, ITGAX, SLC67A1-AS, RASA3, IL5RA, HOXD13, MTMR7, MTERF3, CHRNA4, PURG, SSTR5, H3-4, LOC282997, ESF1, TCF25, GPR37L1,
CLEC4M, PPFIBP1, SOX30, ZNF407, KDM1A, CASP6, LTA4H, EDNRB, SSUH2, TECTA, LIME1, ST8SIA3, VENTXP1, RADX, PRDM16, CCN1, KCNA3, NEUROG2, TEX12, CCL23, FETUB, NEK2, MMP11, ZAP70, ZBTB44,
CA10, GPR32, MCPH1, OLR1, PAF1, ZBTB39, KIAA0513, MAN1A2, BECN1, DNM3, NMUR1, FOXD3, PLEKHM1, GRB7, PATZ1, CIITA, STX2, PMEPA1, RAB21, SPARC, CTLA4, APOC1, RETREG2, OR2H1, PLEKHA8P1,
CSNK1G2, SLCO5A1, GFRA1, ZNF41, IREB2, KISS1, TBCC, ITPKB, DPH2, HS3ST2, ZNF174, CDC20, EPB41, SLC25A30, KIF25-AS1, ATF7IP2, ERAP1, RERE, GADD45GIP1, SLC33A1, RIOK2, EPB41L4A, IQGAP1, FTH1P5, LPAR4,
DIAPH2-AS1, BAIAP2, PRIM2, CEP164, RENBP, IGLV2-23, HOXA7, COIL, FLAD1, PSPN, ZNF576, LGALS2, SCGB1D1, ACTL6A, TFAM, MSMO1, GRTP1, LOC729799, ANKRD36, TPH1, KIAA0319L, ZNF443, ABCC9, ABCB11, ISCA1
